Set: CPC004 HCC515 6H-pindolol-10.0
Species: Homo sapiens
Database: Enrichr library LINCS L1000 Chem Pert
Set type: genes differentially expressed after treatment with a drug or compound
Resource: https://clue.io/

Up-regulated or higher (106):
- ACAA2 (acetyl-CoA acyltransferase 2)
- ADGRG1 (adhesion G protein-coupled receptor G1)
- AHCYL2 (adenosylhomocysteinase like 2)
- ANGEL2 (angel homolog 2)
- ARF6 (ARF GTPase 6)
- ARHGAP12 (Rho GTPase activating protein 12)
- ARID4B (AT-rich interaction domain 4B)
- ATOSB (atos homolog B)
- ATP1B1 (ATPase Na+/K+ transporting subunit beta 1)
- ATP6V0A1 (ATPase H+ transporting V0 subunit a1)
- ATP6V0C (ATPase H+ transporting V0 subunit c)
- BAG3 (BAG cochaperone 3)
- BMAL1 (basic helix-loop-helix ARNT like 1)
- BMP7 (bone morphogenetic protein 7)
- CCDC86 (coiled-coil domain containing 86)
- CCND2 (cyclin D2)
- CD55 (CD55 molecule (Cromer blood group))
- CDH3 (cadherin 3)
- CERK (ceramide kinase)
- CHAC1 (ChaC glutathione specific gamma-glutamylcyclotransferase 1)
- CLCNKB (chloride voltage-gated channel Kb)
- CPSF4 (cleavage and polyadenylation specific factor 4)
- CRYGB (crystallin gamma B)
- CXCR4 (C-X-C motif chemokine receptor 4)
- CYLD (CYLD lysine 63 deubiquitinase)
- DBP (D-box binding PAR bZIP transcription factor)
- DICER1 (dicer 1, ribonuclease III)
- DKFZP434A062 (uncharacterized LOC26102)
- DUSP6 (dual specificity phosphatase 6)
- EXT1 (exostosin glycosyltransferase 1)
- FBXO9 (F-box protein 9)
- FSD1 (fibronectin type III and SPRY domain containing 1)
- GABPB1 (GA binding protein transcription factor subunit beta 1)
- GCLC (glutamate-cysteine ligase catalytic subunit)
- GJB3 (gap junction protein beta 3)
- HDC (histidine decarboxylase)
- HSPG2 (heparan sulfate proteoglycan 2)
- HTR5A (5-hydroxytryptamine receptor 5A)
- HUNK (hormonally up-regulated Neu-associated kinase)
- HUS1 (HUS1 checkpoint clamp component)
- ICAM2 (intercellular adhesion molecule 2)
- IDH3A (isocitrate dehydrogenase (NAD(+)) 3 catalytic subunit alpha)
- IFT122 (intraflagellar transport 122)
- IGF1R (insulin like growth factor 1 receptor)
- IGHM (immunoglobulin heavy constant mu)
- IMPDH1 (inosine monophosphate dehydrogenase 1)
- INF2 (inverted formin 2)
- INO80B (INO80 complex subunit B)
- INTS9 (integrator complex subunit 9)
- ITCH (itchy E3 ubiquitin protein ligase)
- ITGA4 (integrin subunit alpha 4)
- ITGB3BP (integrin subunit beta 3 binding protein)
- KAZN (kazrin, periplakin interacting protein)
- KBTBD11 (kelch repeat and BTB domain containing 11)
- KDELR2 (KDEL endoplasmic reticulum protein retention receptor 2)
- KDM4B (lysine demethylase 4B)
- KLHL9 (kelch like family member 9)
- KRT31 (keratin 31)
- LAMA2 (laminin subunit alpha 2)
- LHCGR (luteinizing hormone/choriogonadotropin receptor)
- MAGOHB (mago homolog B, exon junction complex subunit)
- MAPK1IP1L (mitogen-activated protein kinase 1 interacting protein 1 like)
- MARS1 (methionyl-tRNA synthetase 1)
- MELK (maternal embryonic leucine zipper kinase)
- MLEC (malectin)
- MSX1 (msh homeobox 1)
- NCR1 (natural cytotoxicity triggering receptor 1)
- NFIB (nuclear factor I B)
- NPEPL1 (aminopeptidase like 1)
- NPHS1 (NPHS1 adhesion molecule, nephrin)
- NPRL3 (NPR3 like, GATOR1 complex subunit)
- NR0B1 (nuclear receptor subfamily 0 group B member 1)
- NR0B2 (nuclear receptor subfamily 0 group B member 2)
- OAT (ornithine aminotransferase)
- OSBPL7 (oxysterol binding protein like 7)
- PATJ (PATJ crumbs cell polarity complex component)
- PGAM1 (phosphoglycerate mutase 1)
- PHKA1 (phosphorylase kinase regulatory subunit alpha 1)
- PITX3 (paired like homeodomain 3)
- POLR2I (RNA polymerase II subunit I)
- PPP6R1 (protein phosphatase 6 regulatory subunit 1)
- PRNP (prion protein (Kanno blood group))
- PSG1 (pregnancy specific beta-1-glycoprotein 1)
- PSMD10 (proteasome 26S subunit, non-ATPase 10)
- RAD50 (RAD50 double strand break repair protein)
- RASA1 (RAS p21 protein activator 1)
- RPA1 (replication protein A1)
- RPA2 (replication protein A2)
- RPS6KB1 (ribosomal protein S6 kinase B1)
- RREB1 (ras responsive element binding protein 1)
- RTN3 (reticulon 3)
- SERPINA6 (serpin family A member 6)
- TAF1A (TATA-box binding protein associated factor, RNA polymerase I subunit A)
- TALDO1 (transaldolase 1)
- TANC2 (tetratricopeptide repeat, ankyrin repeat and coiled-coil containing 2)
- TBC1D1 (TBC1 domain family member 1)
- TCP10L (t-complex 10 like)
- UBR7 (ubiquitin protein ligase E3 component n-recognin 7)
- WASHC3 (WASH complex subunit 3)
- XPNPEP2 (X-prolyl aminopeptidase 2)
- YME1L1 (YME1 like 1 ATPase)
- ZNF335 (zinc finger protein 335)
- ZNF646 (zinc finger protein 646)
- ZWINT (ZW10 interacting kinetochore protein)
- ZXDB (zinc finger X-linked duplicated B)
- ZXDC (ZXD family zinc finger C)

Down-regulated or lower (36):
ACSBG1, ADCK2, ADGRB1, ADSL, ARHGAP15, ARHGAP35, ASAP3, ATP6V0A2, ATRX, BAHD1, BGN, BMP2K, BTNL2, CACNB1, CASQ1, CD164, CD69, CGREF1, CHKA, CIB2, CLCA2, CRISP1, DENR, DEPDC1, FAM149B1,
GYPB, HADH, HCG4B, HNRNPH2, HSPA13, ID2, IFT81, PPIG, SEC61A2, SNTB2, SPR
